SB-657510
Homo sapiens, Enrichr library LINCS L1000 Chem Pert Consensus Sigs

Set type: genes differentially expressed after treatment with a drug or compound
Resource: https://maayanlab.cloud/sigcom-lincs/#/Download

Up-regulated or higher (249):
MAB21L2, SFRP1, GPER1, HOXB2, SPON1, DMBT1, EDN3, TLN1, REG1A, LPXN, CYP4B1, SAMD4A, CHSY1, NNMT, CNIH1, ANKRD10, LSM5, GREM1, NID1, HS3ST3A1, SEMA3C, SERINC5, TOX3, CXCL3, NAB1,
CFLAR, HLA-DRA, STK10, IFI16, CRABP1, SMC1A, LPL, CIDEA, CDH2, C2CD2, GPR161, SGCE, CDH19, PCNA, CXCL2, FOXF1, PSMB4, CLIC5, EPHB3, PRAME, ITIH5, TESK1, MX2, LEF1, FCGBP,
SPRY4, DEFA5, EPHB2, LCN2, WT1, PFKFB3, NUP85, AKT3, NFKBIB, TES, GPA33, ADAM19, TFRC, PLAAT3, SCD5, DCHS1, PLA2G2A, CCDC86, CD55, SERPINF1, TNC, SLCO4A1, HEY1, TLE2, FASN,
PHLDA2, OSBPL10, LPP, MMP3, NT5E, PRKD1, SLC20A1, PDLIM3, CALR, CASP10, GNG12, SGK1, EPPK1, DTX4, COL18A1, TMEM158, ARHGEF40, MATN2, MLPH, OPHN1, PDGFRL, TBX3, HLA-DPA1, FUT8, SPINK4,
ESR1, RAI2, PLAT, CDKN1C, ACTG2, VPS35, ZC3H12A, ACYP1, CD79B, TNFRSF10B, ELK3, MMP11, IL11, PPARG, SPARC, SMTN, TNS3, GOLGA8A, COL10A1, ADIPOQ, PLK1, MUC2, IL16, LGALS3BP, BTK,
DPYSL3, CCL20, ADORA2B, MYH10, GAS1, PLIN1, MFSD12, SPRY2, REG3A, SYNM, STON1, ASPN, GRHPR, RAB15, PLPP2, ZEB1, ABCA1, VCAN, IL6, IKBKE, SOD3, FILIP1L, DOCK9, SCGB2A1, REG1B,
COL6A2, ADGRG6, STC1, TNFRSF21, AMDHD2, BTBD3, ATP6V1D, MSLN, MTERF3, POLE2, SLC26A2, PDGFD, HSPA6, RGS5, DDX21, KRT81, PDGFRA, AOC3, VEGFA, GUSB, C3, SULF1, CD74, ITGB3, HMG20B,
ENPEP, LGR5, PCK1, SRPX, RNF144A, IL24, PTGS2, PANX1, KLK7, LOXL2, SOX17, MYOF, MAP2K5, LIF, GINS1, MAGEA3, MCAM, LAMA4, MAP3K8, PTGER3, FABP4, PLN, SCRIB, LAMA5, CXCL8,
MPDZ, RGS1, ANKS1A, KLHL23, PYGB, TFF3, PMP22, ARNT2, CEBPA, C1QTNF3, ASRGL1, CXCL1, TIMM9, CEMIP2, OXA1L, PRKAR1A, CAPN15, WIPF1, PTK2, PLIN2, EPYC, AREG, AMIGO2, LAMC1, SPP1,
CD200, CES3, ARHGEF7, SUSD6, CD36, UCP2, CFI, CCNE2, TGFBI, VDR, SPON2, MAMLD1, SLC34A2, KANK1, PDZK1IP1, NETO2, PDZRN3, GEM, KCNN4, ELAC2, FANCG, CASP2, ATP10B, COL9A3

Down-regulated or lower (241):
ABAT, ABCC3, ACTA1, ADGRG2, ADI1, AKR1B10, AKR1C2, ALB, ALDH1A1, ALDH2, ALDH3A1, ANGPT1, ANXA1, ANXA10, ANXA4, AP2M1, ARPP19, ASNS, ATP6V0D1, AUTS2, BAD, BEX1, BHLHE40, BHMT2, BPGM,
BPI, BRD4, C1S, CALB1, CAMKK2, CCK, CCL4, CCL5, CCR1, CCT6B, CD59, CD8A, CD9, CDA, CDO1, CEACAM6, CEACAM8, CHAC1, CHGB, CITED2, CLC, CLDN10, CLIC3, CLU, CNOT4,
COG5, CP, CPD, CRISP3, CRYAB, CRYM, CSTA, CTH, CTNNA2, CYB5A, CYB5B, CYBA, CYP1B1, DAPK1, DAZAP2, DDX3Y, DEFA4, DEFB1, DKK1, DLD, DMXL2, DNAJC6, DPYSL2, DSP, EFEMP1,
EFHD1, EIF1AY, EIF2AK1, ELANE, ELN, ENG, EREG, ETNPPL, FABP7, FAM110B, FAM117A, FAR2, FBXO3, FGA, FGB, FGG, FHL1, FOXC1, FTH1, G6PD, GABARAPL1, GABRP, GFAP, GLUL, GPR88,
GSTA1, GZMH, HIRA, HMGB1, HMGN5, HMOX1, HPRT1, ID1, ID2, IFI44L, IFITM1, IGFBP5, IGFBP6, IKZF1, IL1R2, IL2RB, ING3, ITPR1, KDM5D, KMO, KRAS, KRT14, KRT15, KRT17, KRT19,
KRT5, KRT6A, KRT7, LBH, LBP, LCK, LDB2, LMO4, LTF, MAL, MAOB, MCOLN1, MGST3, MMP7, MSMB, MSMO1, MYBPC1, MYT1L, NAMPT, NAP1L2, NAP1L3, NAPA, NELL2, NFATC3, NPL,
NPY, NR1D2, NRGN, NTRK2, OAT, ODC1, OLFM1, ORC5, ORM1, PADI2, PDE4B, PENK, PEX11A, PGD, PIAS1, PIK3R1, PIP5K1B, PKIA, PKP1, PLPP3, PPL, PPM1H, PPP1R3C, PPP3CA, PRKCB,
PRR5, PRSS3, PRSS8, PSAT1, PSMD10, PTN, PTPRN2, RAB25, RAB40B, RHOB, RIDA, RIMS3, RIOK3, RNF10, RNF141, RPS4Y1, RPS5, S100A14, S100A8, S100A9, S100P, SELENBP1, SELENOP, SERF2, SERPINB2,
SFN, SGMS1, SH3BGR, SH3GL2, SH3YL1, SIRT3, SLN, SLPI, SNAP25, SORBS2, SPINT2, SRPK2, SSBP2, STAT4, STC2, STEAP3, STK26, STMN2, SUMO3, SV2B, SYBU, SYT1, TACSTD2, TALDO1, TARP,
TCAF1, TF, TPD52L1, TSPAN7, TSPYL5, TXNDC9, UAP1, UCHL1, UGDH, VAMP8, VSNL1, WTAP, YBX3, YWHAH, ZFP36L2, ZNF22
